Organism: Homo sapiens
Source: Harmonizome dataset LINCS L1000 CMAP Signatures of Differentially Expressed Genes for Small Molecules
Set type: small molecule perturbation
Association: gene-small molecule associations by differential expression of gene following small molecule perturbation
Measurement: gene expression by L1000 assay

Increased expression (51):
- C7 (complement C7)
- LMOD1 (leiomodin 1)
- LRRFIP1 (LRR binding FLII interacting protein 1)
- SPOCK1 (SPARC (osteonectin), cwcv and kazal like domains proteoglycan 1)
- ACSL1 (acyl-CoA synthetase long chain family member 1)
- KCNMA1 (potassium calcium-activated channel subfamily M alpha 1)
- SRSF6 (serine and arginine rich splicing factor 6)
- GAL (galanin and GMAP prepropeptide)
- DDIT4 (DNA damage inducible transcript 4)
- TPM2 (tropomyosin 2)
- SAP30 (Sin3A associated protein 30)
- CNN1 (calponin 1)
- ACTN1 (actinin alpha 1)
- MYH11 (myosin heavy chain 11)
- RBPMS (RNA binding protein, mRNA processing factor)
- CYP1B1 (cytochrome P450 family 1 subfamily B member 1)
- FLNA (filamin A)
- TUBB2A (tubulin beta 2A class IIa)
- EIF1AY (eukaryotic translation initiation factor 1A Y-linked)
- TIMP3 (TIMP metallopeptidase inhibitor 3)
- FOLR1 (folate receptor alpha)
- AKAP12 (A-kinase anchoring protein 12)
- CCL18 (C-C motif chemokine ligand 18)
- SMCO4 (single-pass membrane protein with coiled-coil domains 4)
- TFAP2B (transcription factor AP-2 beta)
- NR2F1 (nuclear receptor subfamily 2 group F member 1)
- KCND3 (potassium voltage-gated channel subfamily D member 3)
- TNS1 (tensin 1)
- ACTG2 (actin gamma 2, smooth muscle)
- DDX3Y (DEAD-box helicase 3 Y-linked)
- IRS2 (insulin receptor substrate 2)
- PLN (phospholamban)
- DCN (decorin)
- JADE2 (jade family PHD finger 2)
- SORBS1 (sorbin and SH3 domain containing 1)
- COL11A1 (collagen type XI alpha 1 chain)
- ABAT (4-aminobutyrate aminotransferase)
- 1060P11.3
- RPS4Y1 (ribosomal protein S4 Y-linked 1)
- NACC2 (NACC family member 2)
- HNRNPL (heterogeneous nuclear ribonucleoprotein L)
- HSPA1A (heat shock protein family A (Hsp70) member 1A)
- KDM5D (lysine demethylase 5D)
- NBEA (neurobeachin)
- PLIN2 (perilipin 2)
- MCOLN1 (mucolipin TRP cation channel 1)
- COL1A1 (collagen type I alpha 1 chain)
- GDPD5 (glycerophosphodiester phosphodiesterase domain containing 5)
- RARRES1 (retinoic acid receptor responder 1)
- F13A1 (coagulation factor XIII A chain)
- CFD (complement factor D)

Decreased expression (47):
BBOX1, ITM2A, PRKCI, S100P, LOC100505650, PLK2, UGCG, LCN2, IER5, PTHLH, RAB4A, GPM6A, RASA1, ORM1, TNNC1, TIMM17B, MAGEA6, CSRP2, MAGEA3, MSLN, EIF1AX, SLC7A11, PEG10, IGFBP2, APMAP,
TSPAN5, P3H2, RNF167, NAB1, MEST, BTG3, LPAR6, PIK3CA, SERPINA1, SCGB2A1, LAPTM4B, DHRS2, TACSTD2, RNASE6, ATF3, H4C3, APOBEC3G, AKR1B10, XIST, ALB, DKK1, CRABP2

Gene list: BRD-A07000685_HYDROCORTISONE HEMISUCCINATE_A375_6.0_h_10.0_um
